BRD-A19633847_PERHEXILINE MALEATE_U937_6.0_h_10.0_um
Homo sapiens, Harmonizome dataset LINCS L1000 CMAP Signatures of Differentially Expressed Genes for Small Molecules

Set type: small molecule perturbation
Association: gene-small molecule associations by differential expression of gene following small molecule perturbation
Measurement: gene expression by L1000 assay

Increased expression (115):
CHI3L1, BHLHE41, ZNF395, MSMO1, TSC22D3, ORAI3, HBP1, DIPK1A, TULP3, SAMD4A, CCNG2, SQSTM1, SDC1, PXN, PAPSS2, PROM1, INSIG1, TRIB3, TNNT1, STON1, SLC2A5, DEPP1, TRIB1, HES1, HSPA4,
CRABP2, PCK2, RAB13, RTN2, ATF4, FABP4, DHRS2, KMO, C14orf132, LOXL2, SMARCA1, EPAS1, OSBPL10, PLAGL1, SLC38A1, RPL38, TXNIP, TFAP2A, WASF1, RBPMS, THBS2, SMC1A, BNIP3L, DDIT4, C2CD5,
CD9, ATF3, DHCR7, BTG2, FDFT1, MAN1A1, CHST15, ZBED2, FBN2, DES, NIBAN1, RGS5, SLC7A5, RPS6KA1, SCD, PEG10, ARMCX1, H1-0, CBS, UCP2, VGLL1, RGCC, ARMCX2, MMP7, SC5D,
STX7, VAMP1, VEGFA, ADIPOR2, SGCE, PRUNE2, ASNS, SDC2, GRN, CHAC1, MAP3K7CL, PLEKHA5, VTCN1, PNMA2, PTGIS, CSRP2, YPEL5, IDI1, NIT1, NEFL, HSPA13, HMGCR, KLHDC2, DDB2, SWAP70,
ALOX5, RAD51AP1, SDCBP, AREG, HLA-DQA1, 1060P11.3, DDIT3, RAI14, PXDN, RGS16, HMGCS1, FHL1, SHB, CYP51A1, KRT19

Decreased expression (65):
- ABHD2 (abhydrolase domain containing 2, acylglycerol lipase)
- ABL1 (ABL proto-oncogene 1, non-receptor tyrosine kinase)
- ALDH18A1 (aldehyde dehydrogenase 18 family member A1)
- AMD1 (adenosylmethionine decarboxylase 1)
- ASCC3 (activating signal cointegrator 1 complex subunit 3)
- ATP5MC1 (ATP synthase membrane subunit c locus 1)
- BOP1 (BOP1 ribosomal biogenesis factor)
- C2CD2 (C2 calcium dependent domain containing 2)
- CD36 (CD36 molecule (CD36 blood group))
- CEACAM5 (CEA cell adhesion molecule 5)
- CHPT1 (choline phosphotransferase 1)
- COBL (cordon-bleu WH2 repeat protein)
- CXCL13 (C-X-C motif chemokine ligand 13)
- CXCL8 (C-X-C motif chemokine ligand 8)
- EDF1 (endothelial differentiation related factor 1)
- ELP1 (elongator acetyltransferase complex subunit 1)
- ENDOD1 (endonuclease domain containing 1)
- ESR1 (estrogen receptor 1)
- FAM120A (family with sequence similarity 120 member A)
- FXYD3 (FXYD domain containing ion transport regulator 3)
- FYB1 (FYN binding protein 1)
- GALNT3 (polypeptide N-acetylgalactosaminyltransferase 3)
- GOLM1 (golgi membrane protein 1)
- GTF2H5 (general transcription factor IIH subunit 5)
- KDM5D (lysine demethylase 5D)
- KLF4 (KLF transcription factor 4)
- KRT10 (keratin 10)
- LARS1 (leucyl-tRNA synthetase 1)
- LSM5 (LSM5 homolog, U6 small nuclear RNA and mRNA degradation associated)
- LUC7L3 (LUC7 like 3 pre-mRNA splicing factor)
- MARCKSL1 (MARCKS like 1)
- MMP12 (matrix metallopeptidase 12)
- MRPS2 (mitochondrial ribosomal protein S2)
- MS4A6A (membrane spanning 4-domains A6A)
- NAA15 (N-alpha-acetyltransferase 15, NatA auxiliary subunit)
- NAAA (N-acylethanolamine acid amidase)
- NETO2 (neuropilin and tolloid like 2)
- NME4 (NME/NM23 nucleoside diphosphate kinase 4)
- NUP98 (nucleoporin 98 and 96 precursor)
- PLAC8 (placenta associated 8)
- RCN2 (reticulocalbin 2)
- RIOX2 (ribosomal oxygenase 2)
- RPL26L1 (ribosomal protein L26 like 1)
- RPS4Y1 (ribosomal protein S4 Y-linked 1)
- RRS1 (regulator of ribosome synthesis 1)
- RSAD1 (radical S-adenosyl methionine domain containing 1)
- RXYLT1 (ribitol xylosyltransferase 1)
- SACS (sacsin molecular chaperone)
- SFTPA2 (surfactant protein A2)
- SFTPB (surfactant protein B)
- SLIRP (SRA stem-loop interacting RNA binding protein)
- SNRPD1 (small nuclear ribonucleoprotein D1 polypeptide)
- SORD (sorbitol dehydrogenase)
- SPEN (spen family transcriptional repressor)
- TCN1 (transcobalamin 1)
- TESC (tescalcin)
- TFF1 (trefoil factor 1)
- TFF3 (trefoil factor 3)
- TIMM13 (translocase of inner mitochondrial membrane 13)
- TPD52L1 (TPD52 like 1)
- TPRKB (TP53RK binding protein)
- TSLIG3A (tRNA splicing ligase complex subunit 3A)
- USP7 (ubiquitin specific peptidase 7)
- YTHDF2 (YTH N6-methyladenosine RNA binding protein F2)
- YWHAB (tyrosine 3-monooxygenase/tryptophan 5-monooxygenase activation protein beta)
